# CPC014 HA1E 6H-BRD-K09186807-10.0

Organism: Homo sapiens
Source: Enrichr library LINCS L1000 Chem Pert
Set type: genes differentially expressed after treatment with a drug or compound
Resource: https://clue.io/

Up-regulated or higher (51):
ADA, AKAP13, AKR7A3, AP2S1, APOC4, APOD, ASH1L, ASPN, ATIC, BAZ2A, BCL6, BCLAF1, BRCA2, CBLL1, CCR3, CD8B, CDK10, CLEC4A, CNDP2, COL19A1, COL4A1, CTSE, CYP1A2, DNAH3, DUSP14,
ECEL1, EPS8L1, FAM135A, FMO5, GNAT1, GPER1, HIP1R, ICAM2, ICAM3, ITIH3, KAT8, KCNF1, KRAS, LEPR, NPHS2, PDIA5, PIK3C3, PRDM2, PRPF4, RAB11FIP2, RAB27A, RB1, STUM, ZNF821, ZNF83,
ZNF862

Down-regulated or lower (35):
- ABCF3 (ATP binding cassette subfamily F member 3)
- ACOX1 (acyl-CoA oxidase 1)
- AKAP13 (A-kinase anchoring protein 13)
- AKT3 (AKT serine/threonine kinase 3)
- AMIGO2 (adhesion molecule with Ig like domain 2)
- ANGPTL2 (angiopoietin like 2)
- ANKRA2 (ankyrin repeat family A member 2)
- ATP5PF (ATP synthase peripheral stalk subunit F6)
- BIN1 (bridging integrator 1)
- BIRC3 (baculoviral IAP repeat containing 3)
- CCL17 (C-C motif chemokine ligand 17)
- CCNB1 (cyclin B1)
- CD164 (CD164 molecule)
- CD59 (CD59 molecule (CD59 blood group))
- CHD7 (chromodomain helicase DNA binding protein 7)
- COBLL1 (cordon-bleu WH2 repeat protein like 1)
- COPS8 (COP9 signalosome subunit 8)
- CREBL2 (cAMP responsive element binding protein like 2)
- CRKL (CRK like proto-oncogene, adaptor protein)
- DDX31 (DEAD-box helicase 31)
- DPT (dermatopontin)
- FKBP4 (FKBP prolyl isomerase 4)
- FLT1 (fms related receptor tyrosine kinase 1)
- GP2 (glycoprotein 2)
- HNRNPL (heterogeneous nuclear ribonucleoprotein L)
- HPX (hemopexin)
- IGFBP1 (insulin like growth factor binding protein 1)
- ITGA8 (integrin subunit alpha 8)
- KDM3A (lysine demethylase 3A)
- LDB3 (LIM domain binding 3)
- NALF2 (NALCN channel auxiliary factor 2)
- POLE2 (DNA polymerase epsilon 2, accessory subunit)
- PTPRJ (protein tyrosine phosphatase receptor type J)
- TMCO1 (transmembrane and coiled-coil domains 1)
- URI1 (URI1 prefoldin like chaperone)
